Organism: Homo sapiens
Source: Enrichr library Proteomics Drug Atlas 2023
Set type: proteins whose abundance changes after treatment with a compound
Resource: https://www.nature.com/articles/s41587-022-01539-0

Up-regulated or higher (143):
- CIC (capicua transcriptional repressor)
- MBNL2 (muscleblind like splicing regulator 2)
- RALGAPA2 (Ral GTPase activating protein catalytic subunit alpha 2)
- RAB8B (RAB8B, member RAS oncogene family)
- PCNX1 (pecanex 1)
- PPP1R16A (protein phosphatase 1 regulatory subunit 16A)
- FBLIM1 (filamin binding LIM protein 1)
- RAP1B (RAP1B, member of RAS oncogene family)
- AFAP1L1 (actin filament associated protein 1 like 1)
- FUBP1 (far upstream element binding protein 1)
- SYTL1 (synaptotagmin like 1)
- TRIML2 (tripartite motif family like 2)
- CETN1 (centrin 1)
- TMEM38B (transmembrane protein 38B)
- HNRNPC (heterogeneous nuclear ribonucleoprotein C)
- FOXJ3 (forkhead box J3)
- LRRC8D (leucine rich repeat containing 8 VRAC subunit D)
- TPM4 (tropomyosin 4)
- POLR2M (RNA polymerase II subunit M)
- AGO1 (argonaute RISC component 1)
- HSCB (HscB mitochondrial iron-sulfur cluster cochaperone)
- BCORL1 (BCL6 corepressor like 1)
- PRR3 (proline rich 3)
- CRLF1 (cytokine receptor like factor 1)
- NBR1 (NBR1 autophagy cargo receptor)
- GHDC (GH3 domain containing)
- MPV17 (mitochondrial inner membrane protein MPV17)
- PITRM1 (pitrilysin metallopeptidase 1)
- SPHK2 (sphingosine kinase 2)
- PFKFB1 (6-phosphofructo-2-kinase/fructose-2,6-biphosphatase 1)
- NAV3 (neuron navigator 3)
- COA6 (cytochrome c oxidase assembly factor 6)
- RNF170 (ring finger protein 170)
- GOLGA4 (golgin A4)
- LRP1 (LDL receptor related protein 1)
- PLCB4 (phospholipase C beta 4)
- DAAM1 (dishevelled associated activator of morphogenesis 1)
- ZBTB40 (zinc finger and BTB domain containing 40)
- PIP4P2 (phosphatidylinositol-4,5-bisphosphate 4-phosphatase 2)
- CYP24A1 (cytochrome P450 family 24 subfamily A member 1)
- FCHO1 (FCH and mu domain containing endocytic adaptor 1)
- ZBTB44 (zinc finger and BTB domain containing 44)
- KIFC3 (kinesin family member C3)
- SERPINE1 (serpin family E member 1)
- ETV5 (ETS variant transcription factor 5)
- NDUFB7 (NADH:ubiquinone oxidoreductase subunit B7)
- FAU (FAU ubiquitin like and ribosomal protein S30 fusion)
- POLQ (DNA polymerase theta)
- ADCY3 (adenylate cyclase 3)
- CYP51A1 (cytochrome P450 family 51 subfamily A member 1)
- PCSK9 (proprotein convertase subtilisin/kexin type 9)
- CHD8 (chromodomain helicase DNA binding protein 8)
- AHR (aryl hydrocarbon receptor)
- PLEKHG5 (pleckstrin homology and RhoGEF domain containing G5)
- SEPTIN4 (septin 4)
- MYH15 (myosin heavy chain 15)
- MAST1 (microtubule associated serine/threonine kinase 1)
- NQO1 (NAD(P)H quinone dehydrogenase 1)
- SH3BGRL2 (SH3 domain binding glutamate rich protein like 2)
- ZNF142 (zinc finger protein 142)
- LAMB1 (laminin subunit beta 1)
- FCHSD1 (FCH and double SH3 domains 1)
- CLCN7 (Cl-/H+ antiporter 7)
- ENTPD2 (ectonucleoside triphosphate diphosphohydrolase 2)
- DKK1 (dickkopf Wnt signaling pathway inhibitor 1)
- GPRC5C (G protein-coupled receptor class C group 5 member C)
- DEPDC1 (DEP domain containing 1)
- TIMP2 (TIMP metallopeptidase inhibitor 2)
- IL10RB (interleukin 10 receptor subunit beta)
- MBOAT1 (membrane bound glycerophospholipid O-acyltransferase 1)
- PLEKHM1 (pleckstrin homology and RUN domain containing M1)
- STX1A (syntaxin 1A)
- ARFIP1 (ARF interacting protein 1)
- IFRD1 (interferon related developmental regulator 1)
- WDR41 (WD repeat domain 41)
- PHLDB2 (pleckstrin homology like domain family B member 2)
- NEBL (nebulette)
- ZRANB3 (zinc finger RANBP2-type containing 3)
- TAF10 (TATA-box binding protein associated factor 10)
- PLAUR (plasminogen activator, urokinase receptor)
- FRY (FRY microtubule binding protein)
- RMDN3 (regulator of microtubule dynamics 3)
- ITPRIPL2 (ITPRIP like 2)
- JAK3 (Janus kinase 3)
- MITD1 (microtubule interacting and trafficking domain containing 1)
- TINF2 (TERF1 interacting nuclear factor 2)
- SEPTIN7 (septin 7)
- BHLHA15 (basic helix-loop-helix family member a15)
- TANK (TRAF family member associated NFKB activator)
- RAB24 (RAB24, member RAS oncogene family)
- GLRX (glutaredoxin)
- MADD (MAP kinase activating death domain)
- KPNA5 (karyopherin subunit alpha 5)
- COX16 (cytochrome c oxidase assembly factor COX16)
- ST13 (ST13 Hsp70 interacting protein)
- BCO2 (beta-carotene oxygenase 2)
- HSPB1 (heat shock protein family B (small) member 1)
- HTATSF1 (HIV-1 Tat specific factor 1)
- CDC42BPB (CDC42 binding protein kinase beta)
- SECISBP2L (SECIS binding protein 2 like)
- GCH1 (GTP cyclohydrolase 1)
- FBXL14 (F-box and leucine rich repeat protein 14)
- COBLL1 (cordon-bleu WH2 repeat protein like 1)
- PLEKHA2 (pleckstrin homology domain containing A2)
- ALG5 (ALG5 dolichyl-phosphate beta-glucosyltransferase)
- ZNF385B (zinc finger protein 385B)
- MPDU1 (mannose-P-dolichol utilization defect 1)
- TP73 (tumor protein p73)
- PHLDB3 (pleckstrin homology like domain family B member 3)
- MGAT4B (alpha-1,3-mannosyl-glycoprotein 4-beta-N-acetylglucosaminyltransferase B)
- DGCR2 (DiGeorge syndrome critical region gene 2)
- EEF1AKMT4-ECE2 (EEF1AKMT4-ECE2 readthrough)
- TGFBR1 (transforming growth factor beta receptor 1)
- PPP1R15B (protein phosphatase 1 regulatory subunit 15B)
- ZBTB45 (zinc finger and BTB domain containing 45)
- CHPF (chondroitin polymerizing factor)
- TTLL4 (tubulin tyrosine ligase like 4)
- SELENOK (selenoprotein K)
- OTX1 (orthodenticle homeobox 1)
- MAST4 (microtubule associated serine/threonine kinase family member 4)
- CBX3 (chromobox 3)
- TMEM135 (transmembrane protein 135)
- CBR4 (carbonyl reductase 4)
- COX19 (cytochrome c oxidase assembly factor COX19)
- ACTN2 (actinin alpha 2)
- RNASEH2B (ribonuclease H2 subunit B)
- CHKB (choline kinase beta)
- RAB5B (RAB5B, member RAS oncogene family)
- SULT1C2 (sulfotransferase family 1C member 2)
- USP53 (ubiquitin specific peptidase 53)
- DENND5A (DENN domain containing 5A)
- GDPD1 (glycerophosphodiester phosphodiesterase domain containing 1)
- NRF1 (nuclear respiratory factor 1)
- PVR (PVR cell adhesion molecule)
- AKAP17A (A-kinase anchoring protein 17A)
- TMEM205 (transmembrane protein 205)
- DGKD (diacylglycerol kinase delta)
- ZNF706 (zinc finger protein 706)
- TAF1B (TATA-box binding protein associated factor, RNA polymerase I subunit B)
- ARID5B (AT-rich interaction domain 5B)
- TMEM208 (transmembrane protein 208)
- CCDC57 (coiled-coil domain containing 57)
- GDA (guanine deaminase)

Down-regulated or lower (148):
POLR2K, DHRS3, TMEM62, WDR59, LTV1, TMEM63A, RPS27A, TCEA2, DENND2D, UCHL3, FLNB, MSRB2, RHBDD1, ABRACL, APRT, TBX3, IQGAP2, FBN3, IAH1, UIMC1, KIAA0232, HMGB2, TRNAU1AP, LCOR, RPS29,
SF3B4, MATR3, PTPRF, PTPRD, NUDT14, GPALPP1, SUPT3H, CSTF1, PLAAT3, PRSS8, KMT5A, DESI1, LYRM4, SET, DUS4L, FAM86B2, MRPL32, RBX1, PCGF2, GOSR2, EHF, UNC13C, CALD1, GPN3, SIRT7,
HBS1L, FIZ1, PTPRK, LTBP3, RPP21, ING4, SERPINB6, IFT52, NFIC, ADGRF1, NMU, TXNL1, SPTBN2, ENO1, GPAT3, ZNF827, MCEE, HNRNPL, RBMXL3, ALDH1A3, COMTD1, AZGP1, MSANTD3, GDF15, ARMCX5,
LIPA, MICOS13, DGKA, MYL12B, ABCA7, ARHGEF3, SLC7A11, CAMK1, HMGN3, ANKRD40, AGTRAP, CEP70, PPP2R2B, CDH3, TANC2, VGF, ILF2, GPR107, MRPS18C, HAUS7, DNPEP, ACTR6, POM121C, MAPKAPK3, SPC24,
COX11, ENTPD5, NDOR1, RNF141, WASF3, ELF3, MTRR, ABHD15, RBM4B, TNFAIP1, MPP1, RELCH, ALG8, RADX, SPIN1, STC2, DISP1, GINS2, GATA2, TJP1, PIP, HHEX, MIF4GD, RPL26, CFAP410,
HNRNPA1, PIGX, NKAPD1, VIRMA, RGN, SMAD3, QTMAN, LAMA3, GPCPD1, EAPP, KRTCAP3, TRAPPC13, NCS1, MTUS1, RALGAPA1, CAMKMT, FADS1, FAM110C, COPE, METTL26, NUTF2, NEDD4, ATG3

Gene list: PAP-1
